Set: DT-061_Hs 766T
Species: Homo sapiens
Database: Harmonizome dataset Tahoe Therapeutics Tahoe 100M Perturbation Atlas
Description: DT-061 perturbation in Hs 766T cell line (Tahoe Therapeutics)
Set type: drug perturbation
Association: gene-drug perturbation associations by differential expression of gene following drug perturbation
Measurement: gene expression by RNA-seq

Increased expression (100):
- MTSS1 (MTSS I-BAR domain containing 1)
- LMO7 (LIM domain 7)
- PDLIM5 (PDZ and LIM domain 5)
- ST3GAL6 (ST3 beta-galactoside alpha-2,3-sialyltransferase 6)
- INTS6 (integrator complex subunit 6)
- NRIP1 (nuclear receptor interacting protein 1)
- PDE4D (phosphodiesterase 4D)
- PALM2AKAP2 (PALM2 and AKAP2 fusion)
- HERC4 (HECT and RLD domain containing E3 ubiquitin protein ligase 4)
- SLC35F3 (solute carrier family 35 member F3)
- RAI14 (retinoic acid induced 14)
- NAV2 (neuron navigator 2)
- PTK2 (protein tyrosine kinase 2)
- SMAD3 (SMAD family member 3)
- FNIP1 (folliculin interacting protein 1)
- GBE1 (1,4-alpha-glucan branching enzyme 1)
- BCAR3 (BCAR3 adaptor protein, NSP family member)
- ZSWIM6 (zinc finger SWIM-type containing 6)
- HIVEP3 (HIVEP zinc finger 3)
- HMGA2 (high mobility group AT-hook 2)
- AKAP13 (A-kinase anchoring protein 13)
- HIVEP2 (HIVEP zinc finger 2)
- ASPH (aspartate beta-hydroxylase)
- TBC1D8 (TBC1 domain family member 8)
- MACF1 (microtubule actin crosslinking factor 1)
- KCNMA1 (potassium calcium-activated channel subfamily M alpha 1)
- EFNA5 (ephrin A5)
- FNDC3B (fibronectin type III domain containing 3B)
- RNF217 (ring finger protein 217)
- DOCK5 (dedicator of cytokinesis 5)
- FRMD6 (FERM domain containing 6)
- HIVEP1 (HIVEP zinc finger 1)
- RAD51B (RAD51 paralog B)
- DSCAM (DS cell adhesion molecule)
- SIK3 (SIK family kinase 3)
- ATXN1 (ataxin 1)
- BARX2 (BARX homeobox 2)
- ZCCHC7 (zinc finger CCHC-type containing 7)
- AGAP1 (ArfGAP with GTPase domain, ankyrin repeat and PH domain 1)
- PICALM (phosphatidylinositol binding clathrin assembly protein)
- ERRFI1 (ERBB receptor feedback inhibitor 1)
- HSPA8 (heat shock protein family A (Hsp70) member 8)
- JMJD1C (jumonji domain containing 1C)
- GOLGB1 (golgin B1)
- ASAP2 (ArfGAP with SH3 domain, ankyrin repeat and PH domain 2)
- FAM107B (family with sequence similarity 107 member B)
- NTSR1 (neurotensin receptor 1)
- N4BP2L2 (NEDD4 binding protein 2 like 2)
- ANTXR2 (ANTXR cell adhesion molecule 2)
- HSP90AA1 (heat shock protein 90 alpha family class A member 1)
- PEAK1 (pseudopodium enriched atypical kinase 1)
- RPS6KA3 (ribosomal protein S6 kinase A3)
- ITGA2 (integrin subunit alpha 2)
- RASAL2 (RAS protein activator like 2)
- CDK6 (cyclin dependent kinase 6)
- SDCCAG8 (SHH signaling and ciliogenesis regulator SDCCAG8)
- KDM4C (lysine demethylase 4C)
- MEGF6 (multiple EGF like domains 6)
- VPS13B (vacuolar protein sorting 13 homolog B)
- ARHGAP21 (Rho GTPase activating protein 21)
- NFATC2 (nuclear factor of activated T cells 2)
- IMMP2L (inner mitochondrial membrane peptidase subunit 2)
- MBNL2 (muscleblind like splicing regulator 2)
- DNAJC3 (DnaJ heat shock protein family (Hsp40) member C3)
- PMM2 (phosphomannomutase 2)
- PPP1R15A (protein phosphatase 1 regulatory subunit 15A)
- GMDS (GDP-mannose 4,6-dehydratase)
- PSD3 (pleckstrin and Sec7 domain containing 3)
- EXOC4 (exocyst complex component 4)
- MAP4K4 (mitogen-activated protein kinase kinase kinase kinase 4)
- ANO6 (anoctamin 6)
- MYO9A (myosin IXA)
- ADAM19 (ADAM metallopeptidase domain 19)
- FER (FER tyrosine kinase)
- LRRC8C (leucine rich repeat containing 8 VRAC subunit C)
- TPM3 (tropomyosin 3)
- EEF1A1 (eukaryotic translation elongation factor 1 alpha 1)
- MBNL1 (muscleblind like splicing regulator 1)
- CSMD2 (CUB and Sushi multiple domains 2)
- SPIRE1 (spire type actin nucleation factor 1)
- ANKRD28 (ankyrin repeat domain 28)
- MAML2 (mastermind like transcriptional coactivator 2)
- CNTNAP3 (contactin associated protein family member 3)
- SH3PXD2A (SH3 and PX domains 2A)
- TMTC2 (transmembrane O-mannosyltransferase targeting cadherins 2)
- BACE2 (beta-secretase 2)
- GPHN (gephyrin)
- ZBTB20 (zinc finger and BTB domain containing 20)
- ATM (ATM serine/threonine kinase)
- ZC3H12C (zinc finger CCCH-type containing 12C)
- MT1E (metallothionein 1E)
- LRRFIP1 (LRR binding FLII interacting protein 1)
- PPP6R3 (protein phosphatase 6 regulatory subunit 3)
- RALGAPA1 (Ral GTPase activating protein catalytic subunit alpha 1)
- ABTB2 (ankyrin repeat and BTB domain containing 2)
- SETX (senataxin)
- USP34 (ubiquitin specific peptidase 34)
- GNB1 (G protein subunit beta 1)
- FAM219A (family with sequence similarity 219 member A)
- SQSTM1 (sequestosome 1)

Decreased expression (100):
TIMP3, CD55, NDRG1, FLNB, GAPDH, SULF1, PTMA, B2M, CLU, TMSB10, LMNA, PODXL, S100A10, LDHA, ENO1, NAMPT, KRT17, POTEF, RPS21, PGK1, LOC112694756, IFITM3, GNAS, ITGA6, IFITM1,
PHLDB2, CAV1, RBM39, HSPG2, ANXA2, PLAT, IGF2, PKM, RPL11, RPLP2, BCL2L1, ANLN, IL1RAPL1, MARCKS, TMSB4X, EMP1, EZR, DPYD, PPDPF, S100A6, MT2A, S100A11, YWHAB, TAGLN2, SH3BGRL3,
ZC3HAV1, RPLP1, ZMYND8, ALDH3A1, FTL, ACTN4, EFHD2, HSPA5, RPL35A, IFI6, S100A2, WASF2, HLA-B, ERC2, KRT6A, FSCN1, AHNAK, GPRC5A, H1-0, HSP90B1, MECOM, DDX60L, PFN1, YWHAZ, S100A9,
RPS19, GOLGA4, ARL6IP1, RPS6, ARFGEF2, UBE2H, CAVIN1, FOXO1, ANXA1, EPB41L1, CD99, NUCKS1, VDAC1, CSDE1, SCD, SAMD9, IGFBP4, RPL8, FLNA, TOP2A, PALLD, NEK7, EGR1, KRT14, ID1
